Gene set: estradiol DB00783 human GSE26834 sample 2733
Species: Homo sapiens
Database: Enrichr library Drug Perturbations from GEO
Study: GSE26834
Set type: genes differentially expressed after treatment with a drug or compound
Resource: http://www.ncbi.nlm.nih.gov/geo/

Up-regulated or higher (310):
TMEM164 SLC7A1 SPTBN2 TMA16 OLFML3 LRRFIP2 MITF LAD1 RAMP3 CAV1 HOXC6 COL16A1 TIPIN LRP8 TCERG1 ELF1 NBL1 TPM1 PLAT SLC7A5 NADSYN1 TUBBP5 TRMT2A MGP PPIF
SLC22A5 EGR3 LOC100506076 PDZK1 DYNLT3 COLEC12 ANXA9 NKAIN1 CADM1 FAM120C P2RY2 PCOLCE2 HBA1 LRIG1 PYCR3 CAPN15 WFS1 SNX24 HSPB8 TAFAZZIN GPR65 JAK2 IGFBP4 TWNK RASSF2
HOXC4 B4GALT2 IFNAR2 GNAZ SCAP ETV6 METTL8 NPY5R IFRD2 RAB40C ELOVL2 ANKRD11 C14orf132 THAP9-AS1 RRS1 KCTD12 NEAT1 NAV2 PGP STC2 PHLDA1 SERPINF1 HIPK2 SYNE3 NAA15
KLF4 TMLHE ABCA3 SEMA3B LTBP2 DTL KCNK5 RNASEL RLN2 PGR AEN URB2 SLC1A1 MINDY1 PDSS1 MSMB PRLR FOS SERPINA3 PAQR4 FOXC1 HAS2 IRF2BP1 MCM6 NOL6
MCM10 MAMLD1 CSRP2 OLFML2A SYNDIG1 SHH PLCL1 PTPRE NHERF1 SUSD4 ENTREP1 ARSJ NBPF20 NOTCH2NLA BFSP2 SACS FLNB ARMC6 ARC ANKRD36B CD44 METTL1 FABP5 GLA GREB1
PCP4 RET RAB31 COX20 ABHD2 RPP25 PLAAT3 SOX5 ESF1 AUNIP HCK CCN5 TMPRSS3 TDRD1 UNC119 RAPGEFL1 PCYT2 SLC39A4 TAF4B CUEDC1 NRIP1 PTGES NXPH3 SERPINA1 FAM216A
MIR22HG FRK STYK1 PRR5 ISG20 CITED1 PITPNC1 CTR9 S100A2 PAPSS2 PTCD2 PLAGL1 IPO4 ENPP2 TPD52L1 ZNF442 COA7 CHST8 MAP6D1 DGCR11 ALDOC PARD6B NCS1 LIF PLAC1
NPY1R KCNK15 CC2D2B FUT4 DOCK4 VCAN CXCL12 CCNT1 NOC3L SPIN1 SLC19A2 GPR87 C1orf216 TGFBR3 SLC29A1 DHRS11 CAMTA1 MSTO1 NIP7 OSGIN1 NFAT5 GCA FAM169A TSEN2 MET
HOXC5 BYSL SDC2 CYP4F11 CELSR2 PTGER3 SGK3 PMM2 PDLIM3 NAB2 SLC35E2A P4HA2 WDR62 TFAP2C CALCR CYP26B1 OVOL2 OSBP2 PRMT3 RAB30 SYBU SLC47A1 IL17RB AKR1C2 IL6ST
DIO1 TBX2 TIAM1 TNIK PCDHB8 UGDH MAPT SLC26A2 PUS7 GLS2 UGT8 FJX1 SLC6A6 SRM FICD DEPTOR UGT2B15 FHL2 TIPARP MAN1A1 CA12 MAN2C1 AMD1 DDX10 MACF1
LINC00342 RARRES2 SLC16A6 SGK1 UGT2B17 HSPA4L HELLS EGR2 NOLC1 TMEM51 CDC42EP1 MICAL2 FILIP1L MED24 TRIM8 COL21A1 ZNF185 NMRK1 DDX21 PPP2R2A FKBP5 TBC1D16 UBTD1 SMG1 NT5DC3
TLCD3A GALNT4 HEY2 CDC6 MRTO4 WWC1 MYBL1 DGKZ WWC2 ZNF124 C3orf52 ITGA2 PDLIM2 RBM41 PIM1 PMAIP1 FKBP4 PELI1 C11orf24 NR5A2 SLC22A4 TNFSF10 RUBCNL HOMER2 GNA14
RBBP7 MYOF CTPS1 ABCE1 PRSS23 PYCR1 SLC16A7 DHCR7 LOC100510224 SLC52A2

Down-regulated or lower (290):
SLIT2, DRAM1, KPNA5, PDZD2, CA5B, HCAR3, EFHD1, ZNF37BP, FAM110B, ASB9, MARK1, TGFB3, H4C5, LIFR, PCDH8, LYPD3, AGO4, RNF146, TBX3, LIMCH1, RAB27B, H4C4, ZNF280D, AGTR1, SHROOM2,
NACC2, FKBP10, PLIN2, SGCG, ANXA3, KANSL1L, ZNF345, GALNT10, CLSTN2, TPST1, MMD, H3C2, ELF5, FZD4, GTF2IRD1, PGBD3, MCOLN3, PRSS8, HESX1, ANOS1, PTGER2, KIAA0513, EFEMP1, CRYBG1, PDE5A,
MIOS, NCOA1, H2BC21, SMA4, CLMN, NVL, SLC6A9, TRMT2B, FAR2, CTNND2, RUNDC3B, PBX1, ALDH4A1, HSPB6, TIMP3, MME, GSAP, HILPDA, PLPP2, RPRM, CUL4B, ACSS3, H2AC6, PLCB4, NUAK1,
KMO, OSGIN2, GPR37, ABCC5, TTLL7, SOX9, MUC1, ADGRL2, FKBP1B, FUT8, ATP8A1, HOPX, PARP8, ING4, MED9, ST6GALNAC5, NBEA, ARHGEF40, H2BC4, ELF3, SEMA3E, ADGRG6, TMEM131L, ITPR1, CXCR4,
LMO3, ERBB4, TBC1D19, MAPK8, LMCD1, KYNU, PTPRK, SIDT1, RETREG1, NR1H3, SELENBP1, ZNF750, MAP3K1, ST8SIA4, SERPINB1, JHY, H2AC7, PKP2, CYFIP2, TSPAN1, KITLG, LIN7A, ERBB2, GRB14, ARID5B,
YPEL5, PAIP2B, TGIF1, GRAMD1C, GHR, SUSD6, CERK, UPK1A, RASA3, SLC12A5, ACKR3, TOX3, SNCAIP, TNFRSF11B, APOLD1, SASH1, GLCE, NR3C2, FBN2, H3C10, BAMBI, SOCS2, CDH18, CDH3, LITAF,
TRAM2, H2AC13, RND3, H2BC8, DACH1, ARL15, CYBRD1, PSD3, PRPS1, LOC100510692, SENP2, AMIGO2, FMO5, SLC12A2, DUSP10, NME5, KRT23, DMTN, LINC00963, UTRN, IL1R1, TMEM45A, NDRG1, CLN3, BMP4,
ZDHHC7, ARHGAP11A, PALMD, TSPAN12, ID1, EPS8, ABCA12, BIK, CCDC170, IER3, SSBP2, MB, B3GALT4, PLK2, GNAI1, LINC00339, MIA3, ZNF271P, TFPI, HLA-DMA, H4C15, STK16, HEY1, SERPINI1, CTF1,
ID3, CCDC28A, KCNJ13, CXXC4, RBL2, NT5E, EIF2S3, CERS4, OTULINL, HDAC5, RND1, TNS3, ERMAP, RMND1, PMP22, CBX4, MEIS2, ABCG1, ZFTA, NR3C1, ZNF652, ID2B, H2BC11, DDIT4, FGF13,
FGGY, ARHGEF6, ZNF10, PIK3IP1, RNF125, PCDH9, RNF43, H2AC8, EFNA1, TRIM68, TCF7L1, PIP5K1A, STON1, ARHGEF26, AHNAK2, SIK1, TBC1D31, SLC9A1, PHACTR4, MANBA, DIAPH2, BLNK, ABCB4, ACADSB, WASF2,
JAM2, ATP2B1, RHOH, HHAT, TGFBI, EPB41L5, H4C7, HOXB13, TBL1XR1, ZC4H2, GUSBP15, KAT2B, DDI2, PCTP, CD55, MBOAT2, GPRASP3, GARRE1, RBM47, TPK1, SLC16A4, EFNB2, NELL2, CCN2, ATP8A2,
POLM, BTG2, APOBEC3B, PIK3R3, HINFP, INPP5J, KCNJ8, BCAR3, RCBTB2, DNAJC22, SLC15A2, SPRY1, CCNG2, FHIT, LIMA1
